Organism: Homo sapiens
Source: Harmonizome dataset NIBR DRUG-seq U2OS MoA Box Gene Expression Profiles
Set type: drug perturbation
Association: gene-drug perturbation associations by differential expression of gene following drug perturbation
Measurement: gene expression by RNA-seq

Increased expression (52):
- COX8A (cytochrome c oxidase subunit 8A)
- RPS2 (ribosomal protein S2)
- SERP1 (stress associated endoplasmic reticulum protein 1)
- TBCB (tubulin folding cofactor B)
- UBA52 (ubiquitin A-52 residue ribosomal protein fusion product 1)
- MCRS1 (microspherule protein 1)
- GAPDH (glyceraldehyde-3-phosphate dehydrogenase)
- PHPT1 (phosphohistidine phosphatase 1)
- SSR4 (signal sequence receptor subunit 4)
- SCAND1 (SCAN domain containing 1)
- LMNA (lamin A/C)
- PLOD1 (procollagen-lysine,2-oxoglutarate 5-dioxygenase 1)
- SNRPB (small nuclear ribonucleoprotein polypeptides B and B1)
- TUBB (tubulin beta class I)
- TMEM9 (transmembrane protein 9)
- EIF5AL1 (eukaryotic translation initiation factor 5A like 1)
- KRT17 (keratin 17)
- SEC61A1 (SEC61 translocon subunit alpha 1)
- PTOV1 (PTOV1 extended AT-hook containing adaptor protein)
- C12orf57 (chromosome 12 open reading frame 57)
- ROMO1 (reactive oxygen species modulator 1)
- TIMP1 (TIMP metallopeptidase inhibitor 1)
- SCAMP3 (secretory carrier membrane protein 3)
- RPS28 (ribosomal protein S28)
- NAA38 (N-alpha-acetyltransferase 38, NatC auxiliary subunit)
- RPL18 (ribosomal protein L18)
- TIMM17B (translocase of inner mitochondrial membrane 17B)
- IMPDH2 (inosine monophosphate dehydrogenase 2)
- FAM50A (family with sequence similarity 50 member A)
- CST3 (cystatin C)
- BOP1 (BOP1 ribosomal biogenesis factor)
- MTLN (mitoregulin)
- SSNA1 (SS nuclear autoantigen 1)
- CAVIN1 (caveolae associated protein 1)
- HMGA1 (high mobility group AT-hook 1)
- UBB (ubiquitin B)
- S100A6 (S100 calcium binding protein A6)
- APRT (adenine phosphoribosyltransferase)
- DHPS (deoxyhypusine synthase)
- CRYM (crystallin mu)
- P4HB (prolyl 4-hydroxylase subunit beta)
- NF2 (NF2, moesin-ezrin-radixin like (MERLIN) tumor suppressor)
- VPS28 (VPS28 subunit of ESCRT-I)
- CYBC1 (cytochrome b-245 chaperone 1)
- ADRM1 (ADRM1 26S proteasome ubiquitin receptor)
- TWF2 (twinfilin actin binding protein 2)
- BCL7C (BAF chromatin remodeling complex subunit BCL7C)
- M6PR (mannose-6-phosphate receptor, cation dependent)
- TIMM44 (translocase of inner mitochondrial membrane 44)
- MZT2B (mitotic spindle organizing protein 2B)
- APEH (acylaminoacyl-peptide hydrolase)
- ZNRD2 (zinc ribbon domain containing 2)

Decreased expression (45):
WTAP, SLC25A4, LRRC37B, RPL11, YBX1, TPT1, SRSF3, EEF1A1, TRIM37, SRSF2, TUBB6, CASP2, SMG1, NPR2, VPS41, RNF20, TYMS, NDUFS1, ARPC2, AP3S1, CAV1, PTS, RXYLT1, CDK2AP1, DTD1,
NMT2, BLOC1S6, ARFGAP3, ATP5F1B, TRAK1, YBX3, ILF2, UQCRHL, RPL4, PPP1CC, MAGEA12, COQ10A, FHL2, C12orf75, YES1, PID1, CYB5B, TPM1, TOMM6, CACYBP

Gene set: AC-91-AV48_0.1uM
Dose=0.1uM (Novartis)
